# SPIC

Organism: Homo sapiens
Source: Harmonizome dataset CM4AI KOLF21J CRISPRi Gene Perturbation Atlas
Set type: gene perturbation
Association: gene-gene perturbation associations by differential expression of gene A following perturbation of gene B
Measurement: gene expression by RNA-seq

Spi-C transcription factor (Spi-1/PU.1 related).  (NCBI Entrez Gene Database, 121599)

Increased expression (215):
SIX3, REN, TRIM73, CACNA1I, THEMIS, C8B, IL1R1, ZCCHC12, PCDH12, CNTFR, ANKFN1, ASAH2, PZP, SLITRK1, CX3CL1, GNLY, LCNL1, CPLX1, OPTC, LIX1, NABP1, PITX3, NMBR, BCL2A1, AMTN,
HMX1, SIX2, ETV7, SELPLG, AIPL1, SPINK4, DSG3, XAF1, PDE6C, SLC26A9, CPLX4, GPR52, TNFRSF13B, DRICH1, CYP4A11, SLC28A2, SLC28A3, HMGN4, C8orf74, GABRA6, ADH1B, LGR5, MUC22, B3GNT6, BMP3,
GSTM4, AIRE, GSTM5, SGPP2, FOXG1, TTLL8, SMIM32, CCDC9B, DEFB108B, MT3, KY, RD3, TMIGD1, SLC25A2, SRPK3, WNT16, CABCOCO1, SPATA31F3, LITAFD, IRF2-DT, CIMIP3, H4C14, TEX13D, ITPRID1, DEFB131B,
DUSP29, SOFU1, HTR3C, GATA4, IL6, DMBX1, TMCO2, MSX2, CBLN3, MAGEB3, CFAP99, LOC390937, FPR2, IL4, ESR1, CLEC6A, C4orf50, HSDL2, CCR4, GJD2, PIWIL1, RASAL3, LECT2, KCNT1, HNF4A,
WFDC8, TH, ERMN, AMN, OR13A1, TRIM29, DMRT3, PRRX1, MAGED4B, EPX, ADGRF4, PRH2, LHX5, ROM1, PLCD4, POTEA, FBXO39, PCDHGB1, SLC6A17, DUOX2, CLRN1, APOC4, CYP2C18, AQP4, KCNN4,
ISL1, GP5, PPP1R14D, TCEA3, BSPH1, MRLN, LRTM3, CCL24, RERGL, ANKRD1, LKAAEAR1, SGK2, IRX1, TRIML1, IGIP, FCER1A, CD3E, CRTAM, SPDEF, PODN, ITGAL, NR4A3, ITGA8, SLC10A6, NLRP3,
LPO, IL17B, GABRG1, ORM2, TGM4, SDSL, RIPK3, CPN2, ANGPTL5, TMEM255A, LMX1A, ANGPTL6, CNGB1, SHISA3, RASSF5, CSF1, SPATA21, SH3GL2, TECTA, KCNJ11, ZNF319, NOL8, NCK2, PRRT2, DVL3,
MARCHF4, GLRA1, MCAT, TSSK3, SPAG17, GAK, KITLG, MOB1B, DYNAP, LRG1, CFAP54, RSPH10B2, RGS11, TOMM20L, FBXO41, GPRIN3, ZNF234, CDK8, OGG1, WDR93, JARID2, TRIQK, FAM110A, SYN2, HSD17B12,
KEL, OPTN, ZSCAN21, SEZ6, RBM28, METTL16, PISD, ZFPM2, TNFRSF25, CWF19L2, FTCDNL1, SESN3, HNRNPDL, ATAD3B, FAM13B

Decreased expression (103):
ZNF385C, PLXDC1, MGAT5B, TRPM1, POTEJ, LTF, ATMIN, ELF4, MAGEB17, C1orf146, IGSF23, LMNTD1, SLC28A1, GJB3, GPR3, TAS2R4, NWD1, FAM216B, CCDC13, ZBBX, ANGPTL7, GTSF1, HEPHL1, ABHD15, ITGB1BP2,
RAD9B, RTBDN, PDCD1LG2, INCA1, IDI2, FBXL7, IGSF10, SCN2B, UNC5D, CCDC170, KIF1C-AS1, MUC5B, SPEF1, PHF24, KLF4, GOLGA6C, APOBEC3G, TTC9B, SLC2A2, GRIN3A, PLEKHB1, GDNF, TXNDC17, DDX3X, H4C2,
USP46, ST8SIA3, GFM2, PPP1R35, CD200R1L, MRPL14, AP2S1, LYSET, HAGHL, NLGN4X, ELMOD3, HSPBP1, TRPS1, RAB37, TP53I3, ANKRD13B, ADISSP, MATN2, LIAT1, SPN, FOXO6, CCDC184, ATRIP, IL10RB, C19orf47,
EXOSC5, TRMT1, SIGMAR1, TMSB15A, IKZF3, RAI2, SUFU, RPL23, ADGRE5, TMEM187, ATG9B, ZNF599, CALHM2, KIF22, USP10, GALT, BMF, MAST2, TMEM41B, LRCH4, NF2, IST1, SLC1A4, RBM17, EEIG2,
PKLR, XRCC6, GCNT1
